# CPC001 HA1E 24H-cdc-10.0

Organism: Homo sapiens
Source: Enrichr library LINCS L1000 Chem Pert
Set type: genes differentially expressed after treatment with a drug or compound
Resource: https://clue.io/

Up-regulated or higher (41):
- ERBB3 (erb-b2 receptor tyrosine kinase 3)
- DNAH9 (dynein axonemal heavy chain 9)
- BTF3P11 (basic transcription factor 3 pseudogene 11)
- PTK2B (protein tyrosine kinase 2 beta)
- PPP2R5A (protein phosphatase 2 regulatory subunit B'alpha)
- PGAM1 (phosphoglycerate mutase 1)
- KCND3 (potassium voltage-gated channel subfamily D member 3)
- ERG (ETS transcription factor ERG)
- TGFBR2 (transforming growth factor beta receptor 2)
- ZNF148 (zinc finger protein 148)
- VIPAS39 (VPS33B interacting protein, apical-basolateral polarity regulator, spe-39 homolog)
- IGSF3 (immunoglobulin superfamily member 3)
- ATIC (5-aminoimidazole-4-carboxamide ribonucleotide formyltransferase/IMP cyclohydrolase)
- CGGBP1 (CGG triplet repeat binding protein 1)
- PKP3 (plakophilin 3)
- CASKIN2 (CASK interacting protein 2)
- DPM2 (dolichyl-phosphate mannosyltransferase subunit 2, regulatory)
- DDX27 (DEAD-box helicase 27)
- SGF29 (SAGA complex associated factor 29)
- ADH5 (alcohol dehydrogenase 5 (class III), chi polypeptide)
- AOX1 (aldehyde oxidase 1)
- ATP6V0A1 (ATPase H+ transporting V0 subunit a1)
- APEH (acylaminoacyl-peptide hydrolase)
- PGM5 (phosphoglucomutase 5)
- ARTN (artemin)
- FMO2 (flavin containing dimethylaniline monoxygenase 2)
- APOB (apolipoprotein B)
- ATN1 (atrophin 1)
- YME1L1 (YME1 like 1 ATPase)
- TRPM3 (transient receptor potential cation channel subfamily M member 3)
- GP2 (glycoprotein 2)
- RPS6KB1 (ribosomal protein S6 kinase B1)
- MAPKBP1 (mitogen-activated protein kinase binding protein 1)
- DCAF11 (DDB1 and CUL4 associated factor 11)
- FBXO9 (F-box protein 9)
- CFH (complement factor H)
- CINP (cyclin dependent kinase 2 interacting protein)
- ZXDC (ZXD family zinc finger C)
- LMF2 (lipase maturation factor 2)
- C1orf56 (chromosome 1 open reading frame 56)
- IGHA1 (immunoglobulin heavy constant alpha 1)

Down-regulated or lower (58):
- ADK (adenosine kinase)
- AKAP13 (A-kinase anchoring protein 13)
- ALOX5AP (arachidonate 5-lipoxygenase activating protein)
- AP1M2 (adaptor related protein complex 1 subunit mu 2)
- AP3D1 (adaptor related protein complex 3 subunit delta 1)
- ARHGAP35 (Rho GTPase activating protein 35)
- ARHGEF18 (Rho/Rac guanine nucleotide exchange factor 18)
- ASAP3 (ArfGAP with SH3 domain, ankyrin repeat and PH domain 3)
- ATG3 (autophagy related 3)
- BCR (BCR activator of RhoGEF and GTPase)
- BLZF1 (basic leucine zipper nuclear factor 1)
- CACNB1 (calcium voltage-gated channel auxiliary subunit beta 1)
- CDC14B (cell division cycle 14B)
- CDH4 (cadherin 4)
- CHRDL1 (chordin like 1)
- CLEC7A (C-type lectin domain containing 7A)
- CLN8 (CLN8 transmembrane ER and ERGIC protein)
- COPS8 (COP9 signalosome subunit 8)
- CTNND1 (catenin delta 1)
- CTSE (cathepsin E)
- CTTN (cortactin)
- DHRS2 (dehydrogenase/reductase 2)
- DOCK5 (dedicator of cytokinesis 5)
- EIF4A1 (eukaryotic translation initiation factor 4A1)
- EIF5A (eukaryotic translation initiation factor 5A)
- ERBIN (erbb2 interacting protein)
- FAM149B1 (family with sequence similarity 149 member B1)
- FAM184A (family with sequence similarity 184 member A)
- FTSJ1 (FtsJ RNA 2'-O-methyltransferase 1)
- GATA3 (GATA binding protein 3)
- GULP1 (GULP PTB domain containing engulfment adaptor 1)
- HHEX (hematopoietically expressed homeobox)
- KLK13 (kallikrein related peptidase 13)
- LHX1 (LIM homeobox 1)
- NAXD (NAD(P)HX dehydratase)
- NFIB (nuclear factor I B)
- NOTCH1 (notch receptor 1)
- NQO2 (N-ribosyldihydronicotinamide:quinone dehydrogenase 2)
- NRG1 (neuregulin 1)
- P4HA2 (prolyl 4-hydroxylase subunit alpha 2)
- PLSCR2 (phospholipid scramblase 2)
- PLXDC1 (plexin domain containing 1)
- PLXNA1 (plexin A1)
- PSMC6 (proteasome 26S subunit, ATPase 6)
- PTGS1 (prostaglandin-endoperoxide synthase 1)
- PTK2B (protein tyrosine kinase 2 beta)
- PVR (PVR cell adhesion molecule)
- RFX1 (regulatory factor X1)
- RPL18 (ribosomal protein L18)
- SIKE1 (suppressor of IKBKE 1)
- SLC22A1 (solute carrier family 22 member 1)
- SLC29A1 (solute carrier family 29 member 1 (Augustine blood group))
- SLC38A6 (solute carrier family 38 member 6)
- SLC3A2 (solute carrier family 3 member 2)
- SSTR3 (somatostatin receptor 3)
- TOR1A (torsin family 1 member A)
- TP53BP1 (tumor protein p53 binding protein 1)
- XBP1 (X-box binding protein 1)
